# LJP005 MDAMB231 3H-XMD16-144-10

Organism: Homo sapiens
Source: Enrichr library LINCS L1000 Chem Pert
Set type: genes differentially expressed after treatment with a drug or compound
Resource: https://clue.io/

Up-regulated or higher (90):
- DBN1 (drebrin 1)
- TSC22D3 (TSC22 domain family member 3)
- TNFAIP3 (TNF alpha induced protein 3)
- CSRP1 (cysteine and glycine rich protein 1)
- DAPK1 (death associated protein kinase 1)
- AKR1C1 (aldo-keto reductase family 1 member C1)
- INSIG1 (insulin induced gene 1)
- MAB21L2 (mab-21 like 2)
- PIK3C2B (phosphatidylinositol-4-phosphate 3-kinase catalytic subunit type 2 beta)
- ARG2 (arginase 2)
- RGS2 (regulator of G protein signaling 2)
- ICAM3 (intercellular adhesion molecule 3)
- ZFP36 (ZFP36 zinc finger CCCH-type)
- HOXC6 (homeobox C6)
- LIMCH1 (LIM and calponin homology domains 1)
- TMEM45A (transmembrane protein 45A)
- TNS1 (tensin 1)
- CDC50B (cell division cycle 50 P4-ATPase accessory subunit B)
- FKBP14 (FKBP prolyl isomerase 14)
- HERPUD1 (homocysteine inducible ER protein with ubiquitin like domain 1)
- IL1R1 (interleukin 1 receptor type 1)
- NRIP1 (nuclear receptor interacting protein 1)
- MNAT1 (MNAT1 component of CDK activating kinase)
- CD55 (CD55 molecule (Cromer blood group))
- ZNF331 (zinc finger protein 331)
- CALM1 (calmodulin 1)
- HLA-DQA1 (major histocompatibility complex, class II, DQ alpha 1)
- HSPA6 (heat shock protein family A (Hsp70) member 6)
- SLPI (secretory leukocyte peptidase inhibitor)
- PRUNE2 (prune homolog 2 with BCH domain)
- LSM5 (LSM5 homolog, U6 small nuclear RNA and mRNA degradation associated)
- RPS6KA2 (ribosomal protein S6 kinase A2)
- TFRC (transferrin receptor)
- SUB1 (SUB1 regulator of transcription)
- FTH1 (ferritin heavy chain 1)
- LPL (lipoprotein lipase)
- HSPA1A (heat shock protein family A (Hsp70) member 1A)
- NPR3 (natriuretic peptide receptor 3)
- H2BC12 (H2B clustered histone 12)
- ATP1B3 (ATPase Na+/K+ transporting subunit beta 3)
- ASMTL (acetylserotonin O-methyltransferase like)
- TXNIP (thioredoxin interacting protein)
- TSPAN13 (tetraspanin 13)
- IDI1 (isopentenyl-diphosphate delta isomerase 1)
- BAMBI (BMP and activin membrane bound inhibitor)
- ABCG1 (ATP binding cassette subfamily G member 1)
- NDN (necdin, MAGE family member)
- BLNK (B cell linker)
- CDKN1A (cyclin dependent kinase inhibitor 1A)
- ODC1 (ornithine decarboxylase 1)
- GAS1 (growth arrest specific 1)
- JUND (JunD proto-oncogene, AP-1 transcription factor subunit)
- MTSS1 (MTSS I-BAR domain containing 1)
- SELENOW (selenoprotein W)
- SRGN (serglycin)
- NFKBIA (NFKB inhibitor alpha)
- FOSB (FosB proto-oncogene, AP-1 transcription factor subunit)
- LGMN (legumain)
- ATP6V1A (ATPase H+ transporting V1 subunit A)
- CSF2RB (colony stimulating factor 2 receptor subunit beta)
- SIK1 (salt inducible kinase 1)
- KIF2C (kinesin family member 2C)
- BASP1 (brain abundant membrane attached signal protein 1)
- DNAJB1 (DnaJ heat shock protein family (Hsp40) member B1)
- MLF1 (myeloid leukemia factor 1)
- ANXA4 (annexin A4)
- UCP2 (uncoupling protein 2)
- NR4A3 (nuclear receptor subfamily 4 group A member 3)
- PAPSS2 (3'-phosphoadenosine 5'-phosphosulfate synthase 2)
- TXNL4A (thioredoxin like 4A)
- NR4A2 (nuclear receptor subfamily 4 group A member 2)
- NFIL3 (nuclear factor, interleukin 3 regulated)
- MAP1LC3B (microtubule associated protein 1 light chain 3 beta)
- KLF2 (KLF transcription factor 2)
- COL5A1 (collagen type V alpha 1 chain)
- CEMIP2 (cell migration inducing hyaluronidase 2)
- NCF2 (neutrophil cytosolic factor 2)
- RGS1 (regulator of G protein signaling 1)
- IGFBP5 (insulin like growth factor binding protein 5)
- MTUS1 (microtubule associated scaffold protein 1)
- PTP4A1 (protein tyrosine phosphatase 4A1)
- COL3A1 (collagen type III alpha 1 chain)
- H1-10 (H1.10 linker histone)
- DDIT4 (DNA damage inducible transcript 4)
- PPP1R3C (protein phosphatase 1 regulatory subunit 3C)
- CA2 (carbonic anhydrase 2)
- KLF4 (KLF transcription factor 4)
- AKR1C2 (aldo-keto reductase family 1 member C2)
- SSBP2 (single stranded DNA binding protein 2)
- DLK1 (delta like non-canonical Notch ligand 1)

Down-regulated or lower (101):
N4BP2L2, SAMD4A, CCNF, CCN1, GAS7, NUP62, IER3, PHLDA1, RRS1, CX3CR1, PRNP, JUN, MSMB, CES1, ADORA2B, CCL5, CLU, HILPDA, RIN2, PIP, VCAN, ERAP2, ENC1, AZGP1, AURKA,
MRPL15, NAV3, CST1, DKK3, SUV39H1, PARP2, TACSTD2, ESR1, HES1, LTF, COL4A5, FOSL1, ST3GAL6, NOTCH2, ADO, EREG, VGLL4, PTPRO, ADRB2, KRT13, F3, LGALS3BP, FZD7, FABP7, NRN1,
SORL1, PTN, CST3, MYBL1, PTPN4, HMGA2, NR2F1, MYOF, BDNF, NETO2, WEE1, PDHX, TFAP2C, DUSP6, NUAK1, LMNB1, GZMH, AKAP8, AREG, DKK1, IRS2, SAP30, PSRC1, GATA3, NKG7,
TM4SF1, HDAC9, LMO4, TARP, SMAD3, GSPT2, ALDH3A1, SLC5A3, STEAP1, BMP4, PTX3, IGFBP6, DNMBP, ZNHIT6, SERPINB2, ADM, MYC, CDC42EP3, TMEM158, SPRY2, OLFM4, RPL37A, EFS, TICAM1, HOPX,
NIBAN1
